Set: ARL6IP4
Species: Homo sapiens
Database: Harmonizome dataset LINCS L1000 CMAP CRISPR Knockout Consensus Signatures
Description: ADP-ribosylation factor-like 6 interacting protein 4.  (NCBI Entrez Gene Database, 51329)
Link: https://ncbi.nlm.nih.gov/gene/51329
Set type: gene perturbation
Association: gene-gene associations by differential expression of gene A following perturbation of gene B
Measurement: gene expression by L1000 assay

Increased expression (250):
MAP7, HERPUD1, LTF, EIF5A, SORL1, PLP1, GPM6B, PROM1, PMP2, SLC1A1, PRKACB, FABP7, CASP2, GRIA2, GUSBP3, CXCL8, REEP1, ADO, BPHL, TMSB15A, STAT3, MYH10, PDE4B, SLPI, STK10,
RPS4Y1, ASRGL1, CSRP2, LCN2, FCN1, RETREG1, ADD3, F3, RNF130, METRN, AQP9, HSPA5, ANXA3, GINS1, MAP2K6, BEX4, CBFB, CTSS, BAALC, CFAP20, ESRP1, SCG5, HNRNPL, ZIC1, ATP1A2,
ETNPPL, MOAP1, S100A12, PADI2, NDFIP1, TDO2, VCAN, ABLIM1, CALML5, SERPINA3, DNAJB9, SLC26A2, ALDH1A3, GFAP, THEMIS2, PTPRZ1, TEX10, NUTF2, PAH, SOX11, HSBP1, GRB14, QDPR, CRK, DHRS3,
CD14, TDP2, GOLM1, NOLC1, HMGCS2, HOXA5, HSPA2, S100A7, SCD5, SDF2L1, DDX21, LAPTM5, CAMP, NANS, GINS2, ARID4A, ASCL1, MT3, DHTKD1, NIP7, GPM6A, TUBA1A, ZNF652, F5, GLIPR1,
APLP1, KDM5D, PTCH1, UGT2B28, KCNK12, H2AZ2, SPARC, S100B, BMP4, MFAP2, SELENOT, SERINC5, GSTO1, EPB41L4B, SCRG1, RSL1D1, CYP39A1, IFRD2, SHTN1, ATP6V1G1, ATP6V0D1, ADAT1, DCHS1, MLF1, SPON1,
IQGAP2, GCA, KLK6, PODXL, COX4I1, PLEKHB1, PCSK1, KHDRBS3, PRPF4, MRPL19, CD52, PITX1, SCARB2, FAIM, MSMO1, CYFIP2, INSM1, LEFTY1, FTO, IDI1, MYCN, RFWD3, HOXB6, OGFOD1, UBR7,
MFAP3L, TOMM20, NQO2, ZNF721, APOBEC3A, CPS1, FIS1, ATP5F1C, TTC1, TMEFF1, LRRFIP1, CHEK1, CMC2, ESR1, RPS14P3, EIF2S3, RELN, NEBL, CDC6, L1CAM, FBXO2, PECR, SFRP1, KLF6, RMI1,
POLE3, SEC61B, QKI, HEY1, PKP2, COPA, HK1, C5AR1, CYB5R2, SCGB2A1, ZNF165, ART3, SSR3, WASHC4, THBS2, S100A8, SOX10, KIF20A, COL9A3, BHLHE41, MCL1, ABHD10, EIF1AY, RAB25, DDR2,
KRT23, LHPP, PLLP, RNF125, MGMT, GPRC5B, TPM4, OPHN1, NDRG4, GLTP, NAE1, STXBP2, CDCA3, MNDA, FXYD5, CHEK2, CNPY3, CSGALNACT1, CREM, WLS, ETFB, CHI3L2, ACYP2, PLSCR4, TOB1,
ERP44, NPIPB3, NCBP1, ACAT2, HBB, ANO1, IL20RA, TCEAL2, MPZL2, CNP, SLC4A4, YIPF5, OAT, CXADR, MGAT4A, PAFAH1B3, FOXC1, S100P, UPK1B, KLHL23, FAM107A, PSMD6, HEY2, GALNT6, FRAT2

Decreased expression (249):
SPRED2, CXCL9, IDO1, CHAC1, XIC, ASNS, LSM5, DUSP5, HSPB1, EPS8, CXCL13, CXCL10, TRIB2, TPSAB1, CMAHP, TIMM17B, PLS3, DYNLL1, CRYBG1, AMIGO2, SFN, AREG, TFPI, C1QB, PEG10,
VCAM1, PDGFC, TM4SF1, CITED2, C1QA, PLAU, KRT14, XPO7, AGR2, COL6A3, DEPP1, H2BC12, CXCL11, KDM6A, ABCC3, SERPING1, LAMC1, REG1A, EFNB2, IGFBP5, KRT17, PLD3, CLIC2, OGT, CHST2,
BST2, SOCS1, CCNA2, CX3CL1, P4HTM, ADIRF, AKR1C2, AKR1C1, NID1, ASS1, STC1, CCN2, AOC1, SLC7A1, ENPP2, ARL4A, PKP1, HS2ST1, CASP7, FBLN1, STC2, HIC2, GBP1, FSTL1, CAV1,
CCL19, SMPDL3A, CD38, ANPEP, SDC4, NPY1R, PLXNB2, ADGRF5, S100A2, PAN2, CTH, LHFPL6, NEAT1, DDAH1, USP12P1, GNG11, KCTD5, VEGFC, TMEM158, ADAM9, FKBP9, GEM, GNA11, PRF1, STK26,
DMBT1, PUDP, ZEB2, GMPR, GADD45A, PLXNA1, COL5A2, RIN2, ZNF512B, SIRT3, MCOLN1, SLC6A14, QSOX1, PMP22, PPL, C1S, CCNL2, GLS, ATP2B1, RASA1, SELENBP1, ANKRD10, CCL5, SFTPB, SPATA20,
KCTD9, SPRR1B, TNFAIP2, DPYD, MARCHF8, MT1G, FLT1, P3H2, GZMK, PARM1, RND3, CTSE, RTN2, TMEM135, NR3C1, TXLNA, SHMT2, IRS1, LMNA, BCL2L1, CCNG2, CCL13, BIK, DNAJB2, RNF19B,
PPARG, MALL, RBPMS, AMOTL2, TRIM29, TMEM131L, JAG1, SMG7, LAMP1, SERPINF1, TENM3, CADM1, C1GALT1, CCND1, STS, ETV5, SULT1C2, CDKN2A, INPP4B, RAB11FIP2, H2BC5, PPP6R2, CDC42EP3, GBP2, RAPGEF2,
AQP3, WDR13, TIAM1, TOB2, ITGA3, ALG13, WARS1, TMEM176B, AGRN, NOTCH2, TNS1, SPON2, MET, MIOS, MDFIC, WWC2, LBH, PTN, CHKB, ITM2A, CTSB, ZBTB35, SIDT2, GRAMD4, MFHAS1,
AKR7A2, FECH, ZBTB16, CDK5RAP3, SOCS3, MMP1, AP3D1, NOTCH1, MPRIP, SERPINI1, SSX1, OTUD3, TSKU, FN1, ARHGEF12, MT1E, SLC7A8, INHBB, SETD5, GPNMB, NAV3, VEGFA, AKAP8L, ARAF, CPA3,
EIF1AX, PI4KB, SLC7A11, C2, DROSHA, SLC3A2, EMP1, PHACTR2, TRIM28, FAM3C, SDC3, CREB3L2, KRAS, KANK2, ZMYM2, MBOAT2, KAT2B, IL15RA, KRT15, CD8A, RANBP1, HBD, RCAN1, TBX3
